Organism: Homo sapiens
Source: Enrichr library HDSigDB Human 2021
Set type: gene signatures collected for Huntington's disease research
Resource: https://www.hdinhd.org/

Genes (40):
- PPP1R2B (PPP1R2 family member B)
- H4C4 (H4 clustered histone 4)
- SLC7A8 (solute carrier family 7 member 8)
- H4C1 (H4 clustered histone 1)
- GASK1B (golgi associated kinase 1B)
- H4C15 (H4 clustered histone 15)
- H4C16 (H4 histone 16)
- CAMKK2 (calcium/calmodulin dependent protein kinase kinase 2)
- CLSPN (claspin)
- FREM2 (FRAS1 related extracellular matrix 2)
- HS6ST2 (heparan sulfate 6-O-sulfotransferase 2)
- RASGEF1C (RasGEF domain family member 1C)
- FAM43A (family with sequence similarity 43 member A)
- FST (follistatin)
- PPP1R2P1 (protein phosphatase 1 regulatory inhibitor subunit 2 pseudogene 1)
- NNAT (neuronatin)
- H4C13 (H4 clustered histone 13)
- WDR17 (WD repeat domain 17)
- DGAT2 (diacylglycerol O-acyltransferase 2)
- CFTR (CF transmembrane conductance regulator)
- DLK1 (delta like non-canonical Notch ligand 1)
- LORICRIN (loricrin cornified envelope precursor protein)
- H4C11 (H4 clustered histone 11)
- H4C12 (H4 clustered histone 12)
- H4C2 (H4 clustered histone 2)
- FNIP1 (folliculin interacting protein 1)
- H4C14 (H4 clustered histone 14)
- H4C8 (H4 clustered histone 8)
- H4C3 (H4 clustered histone 3)
- H4C6 (H4 clustered histone 6)
- SYT10 (synaptotagmin 10)
- COCH (cochlin)
- H4C9 (H4 clustered histone 9)
- H4C5 (H4 clustered histone 5)
- PPP1R2 (protein phosphatase 1 regulatory inhibitor subunit 2)
- PDE1C (phosphodiesterase 1C)
- AVPI1 (arginine vasopressin induced 1)
- COL6A2 (collagen type VI alpha 2 chain)
- PTPRVP (protein tyrosine phosphatase receptor type V, pseudogene)
- AGO4 (argonaute RISC component 4)

Gene list: Influence Of TP-10 On Striatal Expression In WT Mice GSE40377
Study: GSE40377
